Organism: Homo sapiens
Source: Harmonizome dataset LINCS L1000 CMAP Chemical Perturbation Consensus Signatures
Set type: small molecule perturbation
Association: gene-small molecule associations by differential expression of gene following small molecule perturbation
Measurement: gene expression by L1000 assay

Increased expression (355):
RAD52, UBE3C, ZNF770, PDS5B, RNF185, ZNF767P, GAD2, TIAM2, PVT1, OR11A1, TNFSF9, RPSA, THAP3, DLGAP2, TEDC2, LPAR2, DLX2, PPP2R3B, AJAP1, AP4E1, UBA52, CARS2, SECTM1, PTGS2, MAML3,
NTSR2, SLC7A4, LINS1, XCR1, GTPBP10, PKD2L2, SLITRK2, UQCRH, ACTR5, ZNF8, ATP5MG, DGKB, NUDT2, H4C1, GNB1L, TMEM161A, GABRA2, ANO3, MC5R, PTENP1, SERHL2, RIGI, H3C1, NSUN3, ZNF446,
ADPGK, NFRKB, TRAIP, ZNF804A, GNLY, CDK5RAP1, POLR3B, E2F1, YWHAH-AS1, XPA, ALOX15B, HILPDA, HK3, IFNA14, AIPL1, RPAIN, RPL22, MEGF6, PPP4R4, OR2F2, IFNA16, GPR88, MCF2L2, PKDREJ, MLNR,
ING4, STYK1, LOXL3, ZNF556, PSPC1, POF1B, CHRNA6, HTR4, CSF3R, CRYBB2P1, FAM90A1, PIWIL1, MAP2K5, TBXT, BPESC1, AGTR2, PRR34, N4BP2L2, ROS1, TMA7, SEC61A2, RYR2, CPA2, DIO3, CDH7,
HRH3, H2AC14, MYT1L, TRIM36, MOS, CACNA2D3, ADAP1, MMP28, H2BC13, MIIP, H2AC8, FCGR1A, TMEM143, SERPINB2, KIR2DL4, PIGL, CRHR2, FASTK, VILL, HLA-G, LINC01587, COL17A1, RBFA, EPHB6, RLN2,
B3GALT5, IKZF3, FKBP15, CDC45, PMAIP1, MTUS2, PDE1B, GALR3, HOXC11, CDC6, VENTXP1, GPR6, NEIL3, BANP, RPA4, PAGE4, FAM186A, VWA7, CDADC1, PARP11, RAB40A, CCN6, THTPA, RCL1, DRD5,
KCNJ4, PNLIPRP2, H2BC3, DEPDC5, OR12D2, KLHL18, CLCA3P, CDY1, SQOR, IFT74, TGS1, RFPL1S, FAAH, ELOB, OGFR, LINC00474, ZNF350, CASP4, NHERF4, OR2W1, UQCR10, CTNNBL1, PCDHA6, SLC68A1, CHD1L,
TTC12, RPL19, PPBPP2, MYD88, MS4A2, GHRH, MYB, TEX12, MGAT4C, SIGLEC6, ZBTB33, UTS2, ODAD2, UNC5B, UTF1, RALGAPB, CCR8, STIMATE, ADAMTS6, GJB5, ZNF34, CBFA2T3, IFNA10, SEC14L5, BMP7,
CTAGE1, ANKRD49, STRADA, MPHOSPH8, IFNA8, VPS37C, HOXC5, MRNIP, COL4A6, MAK, NCR1, GPRASP3, AIRE, RPL21, CARD8, GUCY2F, HOXC4, CCR4, TPSG1, RNF41, HDC, CDC16, LPAR4, SRY, ABI3BP,
SIRPB1, NOX3, ZNF157, SDF4, BRME1, SPINT3, ZNF189, KCNA1, P2RX1, IFIT2, CEACAM3, CNTN6, PHLDA3, NXPH3, CYP46A1, OGN, PAXIP1, KIF24, CCDC121, ALK, RPL27, S1PR5, LDB3, GIT1, HOXA11,
INSL5, CNKSR2, TRANK1, FAM20B, GFM1, RPS23, HHLA2, GNRHR, MYOM2, OPRK1, C1orf35, FGF13, TRMT61A, PRDM10, RANBP3, CBFA2T2, LYZL6, ADTRP, H1-5, RPUSD2, ZNF235, TUT7, PPEF2, SMPD3, TEX14,
DMP1, TRHR, TIMM22, THAP9, ORC5, GBX1, GHSR, PRDX6, SNX29, CC2D2B, PDX1, CTSE, ITGB1BP2, CABP2, OR10H2, GDF9, KBTBD11, BTBD8, MC3R, SUV39H2, SH3GL3, GRIN2B, ZNF407, DSC1, TRAF3IP3,
SCAND2P, RASGRF1, FKBP6, QTGAL, XRCC3, FRY, NRGN, DGKE, LGR5, CEACAM4, GRM5, PLEKHG3, OR10J1, TMEM127, TLL1, GP6, DFFB, MED31, LHCGR, ZNF675, CTDP1, ARHGDIG, SYCE1L, TP53TG1, PLA2G2F,
FAABTP, RPL39, P2RY14, CCDC9, SLC66A3, SNRPD2, CABP5, PKD2L1, SLC49A3, RTEL1, SCAI, MROH9, ALPG, ITPKA, ZNF81, RPS9, ABCB8, CD5, C1orf174, ADAMTS13, PPCDC, FANCI, TNP2, MPO, CDT1,
EML3, PRKCG, WDR73, MS4A3, PIAS1

Decreased expression (218):
COL4A1 ACTA2 RBMS3 NAV2 TRIB2 FERMT2 RNASE6 GIMAP6 MAP1B COL4A3 ABCA8 EPB41L2 DENND2B ETFB LEPR MOCS1 SRPX CRTAP DDR2 DST CNN3 HEG1 EFHD1 GATD3 KHDRBS3
CLIP1 LUM HADHB NTRK2 KLF12 SOX10 RENBP DEPP1 SMURF1 KCTD3 ADGRF5 STAC PLCB4 AQP6 FYN MAN2B1 SORT1 SMARCA1 PCGF2 FOXN3 MGP CRYAB SRPRB SPSB1 LHFPL6
KLHL3 TENM4 PLAT CLCNKB RHOBTB3 DPYD DNASE1L3 CTSZ MLXIPL TBC1D16 CNKSR1 IL1RAP NISCH ARMCX2 AHR GOLIM4 C1QA GIMAP4 TMEM106B MAGEH1 TIMP3 ATP6V0A4 DDX11 PPP4R1 BACE2
IGFBP5 FTSJ1 CHD9 DDAH2 CCL19 ACSL4 VPS13B LAPTM5 ARSJ SASH3 MID1 RHOG CCL21 SF3B4 LTBP2 RCAN1 SUMO3 ABCA1 SERPINA3 PIP4K2B CCN2 NDRG2 AGL ITGA9 IGFBP7
YES1 KCNQ1 BEX4 SEH1L RHCG DUOX1 EIF2AK3 ABCA5 USP32P2 TAGLN FCER2 RALGDS MARCHF6 HSPA2 COL6A1 DOCK9 PHF3 GALNT10 CPQ APPBP2 ZSCAN18 MUC1 OXCT1 EPOR UXT
RAMP3 COBLL1 MARCKS AGT CLTA ALDH6A1 ITM2B USP24 TMEM131L C1QB EPB41L3 UBA2 ABHD2 PJA2 MSH6 EVI5 COLEC11 NID2 PIK3CA LAPTM4B RAD21 LRP6 OGFRL1 BCL2 MAP3K4
CTNS CFI GNA11 MAP3K5 MACF1 RPAP3 NFE2L1 ATP1A1 ASTN2 LPAR6 NRCAM MAP4K3 BACE1 VAMP7 CCDC6 SPARCL1 GLS SLC4A7 CHST3 KIF2A ASAP3 MSN HLTF TBC1D5 PEX6
CSNK2B HCLS1 GTF3C2 COL3A1 TP53BP1 DAB2 FAM168A EHBP1 MYH10 MAPK1IP1L SDC2 EP400 GOLGA2P5 PANK3 RRAGD VASH1 MAPRE3 RAB7A WSB2 SYNPO FZD6 RB1 DVL3 HTRA1 WDR6
TIPARP TCP10L3 PYGL ABCC3 SYT17 CXCL14 ERO1A TIMP4 HTATIP2 RNF5 KAZN APOE NUDT3 LRRC8B MAF ADH1A SERP1 FBLN5

Set: BRD-K28195874
